Organism: Homo sapiens
Source: Harmonizome dataset NIBR DRUG-seq U2OS MoA Box Gene Expression Profiles
Set type: drug perturbation
Association: gene-drug perturbation associations by differential expression of gene following drug perturbation
Measurement: gene expression by RNA-seq

Increased expression (14):
- GPX4 (glutathione peroxidase 4)
- LGALS3BP (galectin 3 binding protein)
- FKBP1A (FKBP prolyl isomerase 1A)
- RPL37 (ribosomal protein L37)
- ANAPC11 (anaphase promoting complex subunit 11)
- MCM5 (minichromosome maintenance complex component 5)
- RPL27A (ribosomal protein L27a)
- VIM (vimentin)
- THOC6 (THO complex subunit 6)
- WDR13 (WD repeat domain 13)
- RPL11 (ribosomal protein L11)
- DCAF7 (DDB1 and CUL4 associated factor 7)
- CALU (calumenin)
- LSM7 (LSM7 homolog, U6 small nuclear RNA and mRNA degradation associated)

Decreased expression (1):
RPS7

Gene set: AC-38-WM38_1uM
Dose=1uM (Novartis)
